# MAP1S

Organism: Homo sapiens
Source: CM4AI KOLF21J CRISPRi Gene Perturbation Atlas, Harmonizome

Up-regulated genes (243):
ZFP92, PTPRB, QARS1, SLC52A1, FAM240C, FARP1, C5orf46, PCDH20, BCCIP, SFTPC, FAM9B, EDAR, DBH, GOLGA6A, ARR3, IER5L, CHTF8, WNT16, PHOX2A, CDC20, BEAN1, C15orf62, RNASE10, FAM131C, PLB1,
EOMES, THEMIS, SLC28A2, TMIGD2, CAGE1, CD96, CARD16, PLXDC1, IGF2BP3, BBS5, CA6, CLDN7, ABCC11, KCNE4, MPP4, LANCL3, ERICH4, ANXA1, LRIT3, SEPTIN12, KL, CDK5RAP1, SLFN12L, NKPD1, MCF2L2,
CRHBP, SIX3, AKR1B15, MAG, TMEM253, OSR2, ZC3H11B, EBAG9, TRPM5, EIF2D, RAB7A, ANKRD53, APOBEC4, SFXN3, CNN2, IDH1, H4C12, WNT9B, IL12RB1, ICAM2, KCNK15, PPP1R3C, NUDT18, PCDHB5, REELD1,
ATP13A4, RGPD1, FAM151B, UGT2B7, IL10RA, CD160, RBBP7, SYCE3, RAX, MAEL, AGT, GCNA, GPT2, PARD3, ARHGAP20, AMN, DYNLL1, CAMK2A, SLC12A7, KIF19, HTR1B, RAI1, NUDT15, TDRD9, RSPH1,
NXPE4, COLEC10, DNAH8, CPSF2, PNMA5, CHMP3, PRG4, DNAJC30, ZNF746, PNMT, LRRC56, UBE2L5, H2AP, ZNF124, TMPRSS11F, TMPRSS3, PITX3, CFAP45, NKX2-2, C11orf97, PTH, EXOC3L4, PPP1R3G, EVI2A, C3orf49,
CAPN9, NBPF9, STX11, CLEC5A, GSDMA, PLVAP, PTX3, FXYD3, FOSB, TM4SF19, IGDCC3, SP5, PAXBP1, ABCB5, PRDM13, UMAD1, RPS6KA1, ZSWIM2, TSSK4, RNF166, H4C15, SDR16C5, UPF2, CERKL, AMER2,
UHRF2, C2CD4B, OR52E5, LRRC71, TTPA, IRX4, ID3, PECAM1, MYO3B, ABTB1, BTBD16, TMEM275, PLGLB2, H1-6, GBX2, PAX2, RNF44, SLIT2, HSD11B1, C2CD5, TASL, EXTL1, CHD9NB, POU3F2, HTR3E,
H1-8, TMPPE, GOLGA8A, HHIPL2, CDK20, SLC4A9, OR52P1, TAS2R31, UTS2, BACH2, MANSC1, PIH1D2, C9, ZNF24, WNT7B, TPRX1, HUS1B, MGP, SETDB2, SPON2, WFDC8, HDGFL2, HPX, DUSP5, NLRP5,
RASSF10, NAA60, BATF2, IL1A, NOG, OTUD6A, LRRC58, PSMB8, TCL1B, FAM180B, FKTN, TMSB15C, SLC38A8, CENPP, TLE6, LECT2, FCER1G, FAM151A, SLC6A13, AKAP14, GALNT15, CHRNA9, KLK6, TTLL9, LPA,
TRPV5, ZNF703, NTRK1, MORC4, ST6GALNAC2, TRMT1, CASQ2, CIMAP1D, NYAP2, CHRNB3, HAO2, CD68, PTH1R, FNDC11, ARL5C, MYMK, FAM167A, CCDC38
